Sulfisoxazole_NCI-H23
Homo sapiens, Harmonizome dataset Tahoe Therapeutics Tahoe 100M Perturbation Atlas

Sulfisoxazole perturbation in NCI-H23 cell line (Tahoe Therapeutics)

Set type: drug perturbation
Association: gene-drug perturbation associations by differential expression of gene following drug perturbation
Measurement: gene expression by RNA-seq

Increased expression (100):
AKAP12, ITPR2, HSP90AB1, KRT18, RBM39, FMNL2, YBX3, KCNMA1, THSD4, RPS4X, PRELID2, AFF3, ERO1A, ERRFI1, VMP1, HMGA2, TANC2, WWOX, PITPNC1, EEF2, HERC4, EXT1, NR4A3, PDE4D, INTS6,
TLN1, SEMA3C, MCTP1, PDE10A, IMMP2L, PRRC2B, EIF4G3, SHANK2, TPM2, SMAD3, VCL, KLF6, WWTR1, RPL4, ZSWIM6, DOCK5, OSMR, ATP11A, HDAC4, AEBP2, EGFR, BASP1, SNAP25, DST, SMURF2,
FGD6, UBAP2L, HOMER1, FHIT, GBE1, EGR1, PMEPA1, KLF7, DLGAP1, SVIL, ASAP1, PTPRN2, ATXN1, LPP, MYH9, FUS, DDIT3, NPAS2, INTS1, RPL35, COPA, JUN, PER1, STAT3, HSP90AA1,
CAPRIN2, RAB7A, INTS3, SDK1, NRG1, TRA2A, SHB, HMGN2, ATP13A3, MGAT5, PLEC, CREBBP, NHS, BICD1, TCIM, FLNB, ATP2B1, ELL2, RPL18, ADARB2, MAP3K20, FTH1, LRBA, H1-0, SEC31A

Decreased expression (100):
TFPI2, GAPDH, KTN1, TXNRD1, CALM2, PTMA, NPM1, RTN4, HSP90B1, CCND2, NIPBL, KPNA4, PHIP, ACTR2, MKI67, WNK1, RPL38, XPO1, KDM2A, STAT1, POLR2A, ASH1L, SMC4, ZFAND3, CAPZA1,
CENPF, MNAT1, ARID2, PPP2R5E, ACTG1, ZFR, SLC2A3, ADAR, MYL12B, GOLGA4, EEF1A1, TEAD1, ANKRD12, PABPC1, KDM3A, TPT1, PPFIA1, ATP5F1B, RPS2, TAOK1, TOP2A, RPS29, PNPT1, SMCHD1, GATAD2B,
FBXO11, RPS15, EIF4G2, RPS8, RB1CC1, YWHAB, MAP3K2, IGF2BP3, MYL12A, HNRNPK, DDX5, CLTC, EIF2AK2, SLC25A36, BBX, POTEF, SRPK1, TAX1BP1, SEPTIN7, WDPCP, HLA-B, PRKRIP1, RPL37A, ARL6IP1, DEK,
CAVIN1, RECQL, TUBA1B, LDHB, RICTOR, RPS10, PLCB4, RAB10, MDM2, MED13L, CCDC91, ZNF292, RSRC1, NCAPD2, PPME1, GOLT1B, RASA2, KDM7A, PCNX1, H3-3B, CTTN, ROCK2, UHMK1, SCAF11, KIF5B
